Organism: Homo sapiens
Source: Enrichr library LINCS L1000 Chem Pert
Set type: genes differentially expressed after treatment with a drug or compound
Resource: https://clue.io/

Up-regulated or higher (164):
REG1CP ALOX5AP CARMIL1 ATXN2L NFIL3 GCAT ATP2C1 LRPAP1 CCDC59 LSM14A GFOD1 EHMT1 CD44 CLCN7 CORO1A MAP2K5 KIF5C FBL EPB41L2 COL2A1 PTPRF SYK CALU GPR22 RFC5
CLDN7 CORIN TRIB3 GREM2 AMDHD2 BCR P4HTM AQP1 BAP1 CA14 AP2S1 COL19A1 LEPR HNF4G TBC1D1 PIGH BAMBI PWP1 ARID5B CCL18 PHKB GABRB3 DKK3 C11orf71 ODR4
RNF167 SPAG7 ITGB5 THEMIS2 TAF4 FZD3 DPM2 IPO9 PAGR1 ADAM11 CCKBR BTN2A2 LAP3 AGO2 GZMA HS2ST1 LOXL3 DHRS7 CLN8 CDKN1C JPT2 ABCF2 ARHGAP35 ATXN10 ATF1
HCFC2 RAE1 DNAH6 SMNDC1 C1orf116 CACNG4 CD59 EI24 COPS8 INKA2 ATP2B1 UBE2C ZKSCAN5 ATP1A1 SPEN HEMK1 ICOS BAG4 GPR107 CCDC144A GPC1 RAD50 APOE UTP14A DSG2
DUSP5 PKP3 POLD4 NPC1 DYRK2 EMC7 PSORS1C2 EN1 HOMER2 TMEM97 TAF1A EZH2 BHLHE40 CA4 FBXL12 GTF2H2B H2BC4 GYPA NOS3 HAX1 FGF5 GLP2R ABCA6 ADCYAP1 CSNK2A1
NABP1 UBQLN2 DGCR11 AK2 CCL25 ADAMTS7 AURKA PNP COPZ2 AMACR DNAI2 WASHC3 BCL7C TRAPPC3 CFH CCL5 ABCA5 ESR1 ANKRD10 H4C4 ATP5F1D HDAC6 P4HA2 ATP11A TSKU
CACNG5 ANGPTL2 ALDH7A1 FAM174C PCK2 BLVRB ARHGAP33 FOXC2 DLGAP2 GTF2E2 NALF2 CCND2 SZRD1 EPPK1

Down-regulated or lower (28):
NAV2, CYP2C9, LIG3, CNOT4, ACAA1, TANC2, COX11, FZD9, ATP2C1, MIIP, ABHD2, EPHB1, CASP3, TALDO1, GABRP, CRISP3, CAPRIN1, TNFAIP8, ZNF473, CXCR1, BAD, FERMT2, KCNJ5, CACNA2D1, ARL3,
OR10J1, BNIP3L, KNG1

Gene set: CPC002 PC3 6H-anisomycin-10.0
